Organism: Homo sapiens
Source: Enrichr library Microbe Perturbations from GEO
Set type: genes differentially expressed after infection
Resource: http://www.ncbi.nlm.nih.gov/geo/

Up-regulated or higher (196):
ABHD10, ACSS2, AMPD2, ANG, ANKRD22, APEX1, ARHGAP17, ARHGAP18, ARHGAP9, ASB13, ASGR1, ASPHD2, ASRGL1, ATG4C, AVPI1, BACH2, BAIAP2-DT, BANK1, BLNK, BRI3BP, BTLA, C1orf162, C2CD2, CALHM2, CARD9,
CBFA2T3, CCDC112, CCR2, CCR6, CD14, CD180, CD19, CD300LF, CD36, CD37, CD72, CDCA7L, CEBPA, CISH, CKLF, CLEC10A, CLEC4A, COLEC12, COMMD9, CPPED1, CTSC, CYAT1, DAB2, DCANP1, DHRS1,
DOK2, DRAM2, ECI2, EVI2B, FAM156B, FAM30A, FAM78A, FASTKD1, FCGR1BP, FCGR1CP, FCRL1, FCRLA, FES, FGL2, FIG4, FKBP1B, FOLR3, FOS, FRAT2, FYB1, FZD2, GCA, GDE1, GGTA1P, GLT1D1,
GLUL, GMPR2, GPR18, GPR34, GPR65, HAUS1, HDHD5, HHEX, HLA-DMB, HLTF, HSPB1, HVCN1, ID3, IFFO1, IFNGR1, IL21R, IMPA2, IRAG2, JAML, KCNJ15, KCTD12, KLHDC8B, L3MBTL3, LGALS2, LINC00324,
LINC01094, LOC100129550, LOC100131993, LOC100507239, LOC100510692, LOC286052, LOC729732, LRRC8C, LRRK2, LTA4H, LY96, LYL1, MARCHF1, MCEMP1, MEF2C, MLKL, MNDA, MOB3B, MRC1, MRPL34, MS4A6A, MSRB1, MYCL, NAIP, NCEH1,
OLFML2B, OTULINL, P2RY13, P2RY14, PAK1, PAQR8, PAX5, PCDH9, PDIK1L, PNPLA6, POLB, POLD1, POU2AF1, PPP1CC, PRAM1, PRR11, PTGS1, PYCARD, RAB11FIP1, RAB24, RAB42, RGS19, RMI2, RNASE6, RTN1,
SAC3D1, SECTM1, SERINC5, SETBP1, SGK1, SLAMF8, SLC15A2, SLC20A1, SLC22A5, SLC35A1, SLC38A12, SLC45A4, SLC46A3, SLC6A12, SLCO2B1, SLFN11, SNX30, SOWAHC, STAC, STAT1, STX10, SUCNR1, SYK, SYT17, TASL,
TBC1D14, TCL1A, TGFBI, TIPE2, TLR7, TMEM121B, TMEM170B, TNFRSF17, TNFRSF1A, TNFSF13, TPK1, TRABD2A, TSPAN13, TST, UBAC1, UBE2L6, UVRAG, VAMP8, VSIG4, VSIR, ZCCHC24

Down-regulated or lower (404):
ABL2, ACOD1, ACSL1, ACSL5, ADA, ADGRG2, ADM, AGO2, AIFM2, AK4, AKR1C3, ALCAM, APOBEC3B, AQP9, AREG, ARFGAP3, ARL4A, ARL5B, ARRDC3, ARRDC4, ASAP1, ASAP2, ATP13A3, ATP2B1, ATP2B1-AS1,
AZIN1, B4GALT5, BAG3, BAZ1A, BCAT1, BCL2A1, BID, BRCA2, BTG3, C11orf96, C1orf122, CASP5, CCL1, CCL15-CCL14, CCL18, CCL20, CCL23, CCL3, CCL4, CCL5, CCL7, CCL8, CCNA1, CCRL2, CD226,
CD274, CD38, CD55, CD80, CD83, CD96, CDKN2B, CEMIP, CHST2, CHST7, CLEC4E, CLIC3, CLIC4, CMPK2, CPEB2, CSF3, CSRNP1, CSRP2, CXCL1, CXCL11, CXCL2, CXCL3, CXCL6, CXCL8, CYTOR,
DAPK1-IT1, DDIT4, DDX60, DDX60L, DENND4A, DENND5A, DESI1, DGKH, DHX58, DLD, DNAAF1, DNAJB6, DNAJB9, DNAJC3, DPYSL3, DUSP2, DUSP4, DUSP5, E2F7, EBI3, EHD1, EID3, ELOVL7, EOGT, EPOP,
EREG, ERRFI1, ESPL1, EZH2, F3, FAIM, FAM177A1, FERMT2, FEZ1, FGFBP2, FGR, FICD, FJX1, FNDC3B, FOSL1, FOXO3, FSD1L, G0S2, GBP1, GBP3, GCH1, GCLM, GEM, GJB2, GLIS3,
GNG11, GPR137B, GPR84, GRAMD1A, GREM1, HAS1, HCAR3, HERC5, HEY1, HIVEP1, HIVEP2, HMGN2P46, HS3ST3B1, HSPA13, ICAM1, ID2, IDO1, IER3, IFI44, IFI44L, IFIH1, IFIT1, IFIT2, IFIT3, IFIT5,
IFRD1, IL10, IL12B, IL15, IL15RA, IL19, IL1A, IL1B, IL20, IL23A, IL24, IL2RA, IL36G, IL6, INHBA, INSIG1, INSIG2, IRAK2, IRF7, ISG15, ISG20, ITGAV, ITGB8, JAG1, JUN,
KCNJ2, KCNN4, KDM6B, KLF10, KLF5, KMO, KYNU, LACC1, LGMN, LIF, LINC00942, LINC01093, LINC01215, LOC100289049, LOC100506098, LOC100506130, LOC100506935, LOC285628, LOC374443, LOC401317, LOC440934, LOC644090, LOC731424, LRP12, MAFF,
MAMLD1, MAP2K3, MAP3K4, MAP3K8, MAPK6, MARCKS, MASTL, MCTP1, METRNL, MFHAS1, MFSD2A, MGLL, MICALL1, MINDY3, MIR155HG, MIR22HG, MMP1, MN1, MSANTD3, MSC, MT2A, MX1, MX2, MYO1B, MYO1G,
NAF1, NAMPT, NBN, NCF1, NCF1C, NCR3LG1, NDP, NEMP1, NEURL3, NFKB1, NFKBIA, NFKBIZ, NIBAN1, NINJ1, NMRAL2P, NQO1, NR3C1, NR4A2, NRAS, NRIP3, OAS1, OAS2, OAS3, OASL, OGFRL1,
OLR1, OSGIN1, OSM, P2RX4, P2RX7, PAXIP1, PBX4, PDE4B, PDGFRL, PDPN, PELI1, PFKFB3, PHLDA1, PHLDA2, PIGW, PIM3, PLA2G4A, PLAGL2, PLAT, PLAUR, PLD1, PLEK, PLEKHM3, PLPP3, PLTP,
PMAIP1, PNPLA1, PNPT1, PPP1R15A, PPP1R15B, PPP3CC, PRELID3B, PSD3, PSTPIP2, PTGS2, PTX3, RAB33A, RAB38, RAD51L3-RFFL, RAP2C, RAPGEF2, RARRES1, RASGEF1B, RBBP8, RC3H1, RDX, REL, RGS1, RHOU, RIGI,
RILPL2, RIN2, RIPK2, RND1, RNF144B, RNF19B, RPS6KC1, RSAD2, RYBP, SAMTOR, SASH1, SCARF1, SCARNA17, SCML1, SDC4, SELENOK, SELENOS, SEMA3C, SERPINB2, SERPINB7, SERPINB8, SERPINB9, SERPINE1, SGMS1, SGPP2,
SIGLEC9, SINHCAF, SLAMF7, SLC16A6, SLC19A2, SLC25A37, SLC2A14, SLC2A6, SLC43A2, SLC7A11, SLC7A5, SMIM3, SMS, SNX9, SOD2, SPECC1L, SPHK1, SPSB1, SRXN1, STARD4, STARD5, STAT4, STK26, SYNGR3, TANK,
TBC1D12, TBC1D9, TCEAL9, TCN1, TDP2, TFPI2, THBS1, TICAM1, TIPARP, TMEM135, TMEM185B, TMEM255A, TNF, TNFAIP2, TNFAIP3, TNFAIP6, TNFAIP8, TNFRSF18, TNFRSF4, TNFRSF9, TNFSF15, TNFSF9, TNIK, TNIP2, TNIP3,
TP53INP2, TPM4, TPRA1, TRAF1, TREM1, TRIM16, TRIP10, TUBB6, TUBE1, TUFT1, UAP1, UBTD2, UPP1, USP12, USP18, UXS1, VIM, WNT5A, WTAP, XAF1, YRDC, ZBED2, ZBTB21, ZC3H12A, ZC3H12C,
ZC3HAV1, ZNF697, ZNRF2, ZP3

Set: Mycobacterium tuberculosis H37Rv_human_macrophage_GDS3540_microbe:78
Study: GDS3540
